Gene set: AZD-8055_hTERT-HPNE
Species: Homo sapiens
Database: Harmonizome dataset Tahoe Therapeutics Tahoe 100M Perturbation Atlas
Description: AZD-8055 perturbation in hTERT-HPNE cell line (Tahoe Therapeutics)
Set type: drug perturbation
Association: gene-drug perturbation associations by differential expression of gene following drug perturbation
Measurement: gene expression by RNA-seq

Increased expression (100):
STC1, FN1, NDRG1, CD44, MMP1, AKAP12, GBE1, ITGA2, SGIP1, ANKRD28, HMGA2, ITGB1, BNIP3L, PLOD2, SLC2A3, GAPDH, INHBA, MYH9, ERO1A, SOD2, ETS1, ALCAM, MCL1, TM4SF1, FMNL2,
CALU, HIVEP2, LOX, P4HA1, CEMIP, EMP1, FAM13A, EEF1A1, HSPA8, ABL2, HSP90B1, ZEB2, MMAB, CLTC, PALM2AKAP2, GOLGB1, ANO6, GOLGA4, EEF2, RUNX1, NPM1, HDLBP, SAMD4A, SPAG9, SLIT2,
VEGFA, ERRFI1, LDHA, LIMS1, LRRFIP1, HIPK2, SEMA4A, LTBP1, YBX3, ZSWIM6, ANTXR2, SPTAN1, ADM, SIPA1L1, DHX34, SNX9, ATM, PABPC1, DPYSL2, GOLT1B, MSN, ARIH1, RFX3, RAB7A, LAMC1,
SON, AGAP1, ZBTB38, GPR176, ZNF638, ERN1, FOSB, FNIP1, FNDC3B, NBEAL1, CXCL8, RASA2, FAM219A, IL6ST, GLIS3, YEATS2, TMF1, UBC, SLC2A13, TNS1, WNT5A, PICALM, KMT2E, COL4A1, ELL2

Decreased expression (100):
VIM, COL6A3, NALF1, COL1A1, HSPA5, COL1A2, OXR1, GREM1, TMSB10, PTMA, PAPPA, CAVIN1, ROBO2, TPM4, ACTG1, TPT1, ADGRB3, RPS6, KCNMA1, UACA, ADAMTS6, FTL, COL6A2, SERPINE1, SPARC,
PRKG1, VCL, PDE4D, RPL35A, PDE8A, PRR16, ATP1B3, NCKAP5, DCBLD2, RPL34, TMEM158, RPL37A, CLMP, AHNAK, WSB1, LPP, RAI14, RTN4, ZMYND8, PRSS23, SLC8A1, PRRX1, MT2A, TIMP2, RAD51B,
S100A6, MDM2, PDE4B, CALD1, IGF2, TPM1, PDE3A, PNISR, RPS12, ZFHX3, COL5A3, RPS25, RPL23, TENT5A, RPLP1, COL3A1, SOCS5, NRP1, RPL9, RPS24, SERPINE2, ABCA1, RPS29, KIAA1549L, ARPC2,
GNB1, PSD3, TNS3, PDGFRB, ID3, RPS3, YWHAB, RPL11, KPNB1, CAV1, UBE2E2, FRMPD4, ARID1B, GNAS, SP100, EIF5B, ZNF804A, RPL31, HLA-B, MARCKS, PKM, TRIO, PDE7B, RPS8, NR6A1
